# CPC006 SKMEL1 6H-manumycin a-10.0

Organism: Homo sapiens
Source: Enrichr library LINCS L1000 Chem Pert
Set type: genes differentially expressed after treatment with a drug or compound
Resource: https://clue.io/

Up-regulated or higher (84):
NREP, CCND1, APEH, CCDC59, MELK, GAPDH, PPP1R17, POLD4, C11orf71, UBE3B, AMZ2, CRY2, RITA1, TOMM70, CCND2, DPYD, HNF4G, HAX1, CDC40, FOXC2, MAP7D1, CLTA, HHEX, AMT, BSPRY,
MMP1, ODR4, DYNC2LI1, CDIPT, PLPBP, MNAT1, KNL1, C5, NOTCH1, PHGDH, MPC2, OAS2, KCNK10, MVB12B, AURKA, APAF1, DHRS2, CYLD, USF2, AMOT, EDEM1, CACNA1I, CNTN1, TJAP1, EPOR,
CRTC3, DSG2, BCLAF1, NR4A2, AKR1C1, TAF1A, SMNDC1, CDHR1, CIZ1, ERLIN1, EML3, AKAP9, RBM15B, PTK2B, HBB, EP300, PTMA, RAD50, PRCP, CCL25, GNB5, HIF1A, DICER1, HSPH1, LOXL1,
LOX, NR5A2, ENG, P4HA2, ANKRD12, HSP90B1, ZNF586, BNC2, BHLHE40

Down-regulated or lower (74):
- ABCG1 (ATP binding cassette subfamily G member 1)
- ADAM28 (ADAM metallopeptidase domain 28)
- ALDH4A1 (aldehyde dehydrogenase 4 family member A1)
- AP2B1 (adaptor related protein complex 2 subunit beta 1)
- ARHGAP32 (Rho GTPase activating protein 32)
- ARL6IP4 (ARF like GTPase 6 interacting protein 4)
- BAD (BCL2 associated agonist of cell death)
- BCL2L13 (BCL2 like 13)
- BCL6 (BCL6 transcription repressor)
- BCL7A (BAF chromatin remodeling complex subunit BCL7A)
- BMAL1 (basic helix-loop-helix ARNT like 1)
- BTRC (beta-transducin repeat containing E3 ubiquitin protein ligase)
- CALM1 (calmodulin 1)
- CCR1 (C-C motif chemokine receptor 1)
- CCT8L2 (chaperonin containing TCP1 subunit 8 like 2)
- CD3E (CD3 epsilon subunit of T-cell receptor complex)
- CD47 (CD47 molecule)
- CD55 (CD55 molecule (Cromer blood group))
- CDC14B (cell division cycle 14B)
- CDC16 (cell division cycle 16)
- CDKN1C (cyclin dependent kinase inhibitor 1C)
- CHRNA4 (cholinergic receptor nicotinic alpha 4 subunit)
- CLINT1 (clathrin interactor 1)
- CNOT4 (CCR4-NOT transcription complex subunit 4)
- COX7C (cytochrome c oxidase subunit 7C)
- CPA2 (carboxypeptidase A2)
- CTNNA1 (catenin alpha 1)
- CYP2C9 (cytochrome P450 family 2 subfamily C member 9)
- CYP4A11 (cytochrome P450 family 4 subfamily A member 11)
- DHRS9 (dehydrogenase/reductase 9)
- EED (embryonic ectoderm development)
- EFNA4 (ephrin A4)
- EIF5A (eukaryotic translation initiation factor 5A)
- EYA2 (EYA transcriptional coactivator and phosphatase 2)
- FFAR2 (free fatty acid receptor 2)
- FOXD2 (forkhead box D2)
- GDPD5 (glycerophosphodiester phosphodiesterase domain containing 5)
- GNAS (GNAS complex locus)
- GNAT1 (G protein subunit alpha transducin 1)
- GPRASP3 (G protein-coupled receptor associated sorting protein family member 3)
- HESX1 (HESX homeobox 1)
- HTR5A (5-hydroxytryptamine receptor 5A)
- ITCH (itchy E3 ubiquitin protein ligase)
- ITGB4 (integrin subunit beta 4)
- LPAR2 (lysophosphatidic acid receptor 2)
- LSR (lipolysis stimulated lipoprotein receptor)
- MAPKAPK2 (MAPK activated protein kinase 2)
- MOCS2 (molybdenum cofactor synthesis 2)
- NALF2 (NALCN channel auxiliary factor 2)
- NPR2 (natriuretic peptide receptor 2)
- OGT (O-linked N-acetylglucosamine (GlcNAc) transferase)
- OXCT1 (3-oxoacid CoA-transferase 1)
- PAFAH1B3 (platelet activating factor acetylhydrolase 1b catalytic subunit 3)
- PFKL (phosphofructokinase, liver type)
- PGRMC1 (progesterone receptor membrane component 1)
- PHKA1 (phosphorylase kinase regulatory subunit alpha 1)
- PIN1 (peptidylprolyl cis/trans isomerase, NIMA-interacting 1)
- PLPP1 (phospholipid phosphatase 1)
- PSME2 (proteasome activator subunit 2)
- RAB31 (RAB31, member RAS oncogene family)
- RPN1 (ribophorin I)
- SKIC2 (SKI2 subunit of superkiller complex)
- SPAG7 (sperm associated antigen 7)
- STAT5B (signal transducer and activator of transcription 5B)
- SUV39H1 (SUV39H1 histone lysine methyltransferase)
- SYNRG (synergin gamma)
- TALDO1 (transaldolase 1)
- TANC2 (tetratricopeptide repeat, ankyrin repeat and coiled-coil containing 2)
- TEAD3 (TEA domain transcription factor 3)
- TGM1 (transglutaminase 1)
- TWF2 (twinfilin actin binding protein 2)
- USP6NL (USP6 N-terminal like)
- WNT7A (Wnt family member 7A)
- WSB2 (WD repeat and SOCS box containing 2)
